Organism: Homo sapiens
Source: Harmonizome dataset Carcinogenome Chemical Perturbation Carcinogenicity Signatures
Set type: small molecule perturbation
Association: gene-small molecule perturbation associations by differential expression of gene following small molecule perturbation
Measurement: gene expression by L1000 assay

Increased expression (5):
- CDCA4 (cell division cycle associated 4)
- SLC37A4 (solute carrier family 37 member 4)
- TIMM22 (translocase of inner mitochondrial membrane 22)
- WIF1 (Wnt inhibitory factor 1)
- COQ8A (coenzyme Q8A)

Decreased expression (9):
TIMM9 OXA1L CD320 DIPK1A TEX10 UBE3C NLRP4 ACAA1 CBR3

Set: CRCGN015_MCF10A.TP53.M_24H:K01
2,4-dichlorophenol 99.3 um perturbation at 24 h in MCF10A.TP53.M (Carcinogenome)
